Organism: Mus musculus
Source: Enrichr library RNA-Seq Disease Gene and Drug Signatures from GEO
Set type: genes differentially expressed between conditions of a GEO RNA-seq study
Resource: http://www.ncbi.nlm.nih.gov/geo/

Up-regulated or higher (496):
Gm5641 Eps15 Khsrp Ppp3r1 Rrm1 Epm2aip1 Vdac1 Ewsr1 Il12rb2 Setd7 Hmgb3 Tmem151b Pycr2 Atp2a2 Cecr2 Rmi2 Ncaph2 Ccnd3 Aff3 Hnrnpl Prkd3 Rps23 Ehmt2 Chaf1a H2-Q2
Mtdh Cadm1 Tpt1 B230219D22Rik Zfp36l2 Top2b Dynlt1f Emb Npffr1 Scaf8 Myb Baz1b Lrch3 Il17rb Rps12-ps3 Zfp664 Tacc3 Ppp1cb Atad2 Prrc2a St8sia4 Aff4 Cip2a Tmem131 Diaph3
Smarcc1 Rad21 Usp1 Stk4 Tra2b Sfpq Ermp1 Bcl2l1 Pik3r5 Rap1b Stat5b Ano6 Cdc42se1 Prrc2b Gm21596 Tfrc Bzw1 Ivns1abp Wdr33 Homer1 Mlec Ctdsp1 Cdc20 Lmo4 Fau
Morf4l1 Rpl17 Eif4b Eif4a1 Tnfrsf19 Minpp1 Myo6 Atp5mc2 Serpine2 Nfatc3 Slc38a2 Kif14 Atp5pd Hjurp Smarcc2 Cdkn2c Kif23 Cenpf Akt3 Gnb1 Hint1 Csrp1 Spcs2 Picalm Prpf4b
Hnrnpa0 Rpsa Hcfc1 Aars2 Rps2-ps10 Glcci1 L3mbtl3 Tmpo Gfpt1 Dhx15 GM20388 Rangap1 Rpl41 Ywhaz Hnrnpu St3gal2 Neu3 Dcun1d5 Ybx1 Ccnb1 Atp6v1e1 Arhgap11a Usp9x Tubb3 Tle3
Ptma Bex1 Rfwd3 Wfs1 BC005537 Nsd2 Atp13a3 Aebp2 Tuba1c Eef1a1 Tle6 Ppia Phf3 Hdgf Dyrk1a Ikzf1 Eif4g2 Rps27rt Prc1 Fzr1 Msn Fam217a Fmr1 Srsf3 Tuba1b
Rpl13 Gm15459 Jmy Vim Nfkbie Rpl7 Bub1b Smc2 Zfp91 Igfbp7 Mcm4 Bcl2l13 Acss1 Birc5 Smc1a Dennd6a Rpl27 Cdk20 Kif20a Tpm4 Hspa8 Esyt1 Gpr174 Pfn1 Nek2
Hp1bp3 Mns1 Hmgb2 Lig1 Ampd2 Man2a1 Exoc5 Wwc1 Ap3s1 Cdc42ep3 Cpt1a Cdca7 Slc7a1 Sh3kbp1 Rpl10a Sumo2 Ldha Ica1l Pbrm1 Rfc1 Ube2c Rabggtb Vdac3 Ppp1cc Dock11
Apcdd1 Caprin1 Brca1 Slk Foxm1 Gm10182 Aspm Kpnb1 Mcu Gfi1 Hmmr Ak5 Arcn1 Rps2 Senp1 Rubcn Fam168b Zbtb18 Ftl1 Chd9 Lztfl1 Slit1 Slc29a1 Senp6 Rrm2
Gna13 Fam111a Arl6ip1 Sowahc Clspn Ubn1 Otulinl Exoc4 Gm45062 Arhgdia H2az1 Rpl10 Suz12 Etv5 Racgap1 Chchd3 Gadd45g Kntc1 Gnas Lcp2 Spata13 Rps16 Nin Chdh Eef2
Pold1 Eif4a2 Rnf145 Ckap2l Actr3 Kpna2 Hsp90ab1 Mettl9 Myef2 Smad5 Tpx2 Serbp1 Shroom2 Wdr1 Zfp367 Il17ra Topbp1 Dhcr24 Myl12a Cflar Ppm1h Jund Baz1a Myh9 Ephb2
Kcna3 Hif1a Zfp207 Med13 Fam53b Dek Lgals9 Top2a Plk1 Rorc Itk Tmem158 Lmnb1 Srsf1 Jarid2 mt-Cytb Kif15 Anln Ncapd3 Mex3a Slc35d1 Jak2 Rps6 Hnrnpul2 Rnf125
Kctd12 Zfpm1 Zdhhc14 Hnrnpab Cnot6l Nucks1 Cd164 Incenp Frat2 Rbm3 Prkaa2 Tcf7 Ccna2 Mdc1 Pum2 Azin1 Luc7l2 Il7r Kif5b Ect2 Rcbtb2 Uhrf1 St6gal1 Cdc25b Rpl28
Slc7a11 Mcm7 Gata3 Kif2c Hnrnpa3 Cbx3 Ywhah Slc1a4 Camk2d Pak2 Itm2a Prkcq Dact1 Cbfb Ptpn7 Sox4 Sytl2 Bmi1 Gapdh Kif18b Gzma Anp32b Mcm6 Hspa5 Tcf12
Rplp2 Rpl23a Tubb2b Ncaph Ctsl Setd2 Arl8b Ahnak Rag1 Hnrnpa1 Me3 Slc35b4 Cenpa Edem1 Nap1l1 Nck2 Skp1 Rpl3 Cdk4 Sumo3 Eeig2 Egln3 Ephb6 Cenpe Kif11
Atl3 Rps20 mt-Nd1 Calm2 Arrdc3 Iqsec1 Espl1 Mideas Cd2ap Lars2 Tnk2 Eif3a Actg1 Tardbp Hnrnpll Ptp4a1 Mcm5 Kif4 Ncapg Arhgap29 Tcp1 Cotl1 Lypla2 Ccnf Antxr1
Prkar1a Heg1 Clcn3 Gpr132 Plpp3 Syncrip Hsp90aa1 Arhgap19 Otud1 Rplp1 Hnrnpul1 Ly6e Mier1 Hnrnpf Sun2 Nrip1 Timeless Actn2 Pcna Zeb1 Knl1 Bcl2l11 Pcbp1 Tbc1d9b Mob3a
Mki67 Cdca2 Dnmt1 Rpl15 Slc38a1 Srsf2 Ccdc6 Cfl1 Ube2s Tox Dlgap5 Cnot6 Eaf1 Hs6st1 Micu1 Gpr25 Rps29 Oxct1 Slco3a1 Gsr Aurkb Prdx1 Rpl14 Zmiz1 Ska2
Smc3 Grb2 Rpl5 Xrn2 Ncapd2 Rac1 Kpna2rt Rbmx Rpl4 Tuba1a Lpcat3 Tmsb4x Rpsa-ps10 Pnp Dhrs1 Ywhae Xrn1 Ckap5 Rps6ka3 Cdk1 Purb Ppp1r16b Nup107 Gnai3 Ccnb2
Hunk Pbk Hmgn2 Rasgrp1 Cbx5 Tfdp2 Ppp2cb E2f2 Rbl1 Nusap1 Rpl39 Brd10 Uba52 Sla Odf2 Cdc14b Tubb2a Slc41a1 Actb H2ax Slc16a5

Down-regulated or lower (496):
Prmt2ip, Bltp2, Resf1, Trmt9b, Btbd8, Abi1, Ablim1, Acap1, Acly, Actn1, Actr2, Adam12, Adar, Adgre5, Adgrg1, Aff1, Ahcyl2, Akap13, Akr1b1, Anp32e, Aplp2, Arel1, Arhgap15, Arhgap21, Arhgap45,
Arhgdib, Arhgef6, Arid2, Arpp21, Atad1, Atf6, Atp1a1, Atp2a3, Atp5f1a, Atp6ap2, Baz2a, Bcap31, Bcl11b, Bclaf1, Birc6, Bmal1, Bod1l, Bptf, Brwd1, Brwd3, Btg1, Btg2, Cacna1c, Cacna1e, Cadm4,
Calcoco1, Calm1, Camk4, Capzb, Carmil2, Cat, Cbl, Ccng2, Ccni, Cct2, Cd247, Cd28, Cd3d, Cd3e, Cd3g, Cd4, Cd7, Cd8a, Cd8b1, Cdk6, Celf2, Cep250, Cerk, Cers6, Chchd2,
Chd1, Chd3, Chd4, Cic, Cldn4, Clic1, Clic4, Cmip, Cnot1, Cnot10, Cnot2, Cnot8, Colq, Copa, Coro1a, Coro1b, Cox4i1, Cox7a2l, Coxfa4, Ctsb, Cux1, Cyb5a, Cyfip2, Cyrib, Cyth1,
Cyth3, Cytip, Nopchap1, D430041D05Rik, Dap, Dap3, Dazap2, Dck, Ddit4, Ddx3x, Ddx5, Ddx6, Dennd4c, Derl1, Desi1, Dgka, Dgkd, Dgkz, Diaph1, Dnaaf5, Dnah8, Dnajc15, Dnajc7, Dnm2, Dntt,
Dock8, Dync1h1, Eid1, Eif3d, Eif3e, Eif3h, Eif5a, Eipr1, Elf4, Elfn2, Eloa, Endou, Eno1, Eno1b, Entpd5, Ep400, Epb41, Epsti1, Erbin, Erc1, Ets2, Extl3, Fam78a, Fbxl12, Fermt3,
Fkbp5, Fut8, Tbrg1, Gdpd3, Gemin5, Ghitm, Gm10288, Atp6-ps, Uba52rt, Gm12918, Gm15387, Gm15427, Gm29216, Capza1-ps1, Rps7-ps3, Gm8797, Gm9843, Gnb4, Gpbp1l1, Gpd1l, Gramd1a, Grap2, Greb1, Grk2, Gsk3a,
Gsn, Gtf2h4, Gtf2i, Gtf2ird1, H1f0, H2-Q1, H2-T10, H3f3b, H6pd, Hbp1, Hdac1, Hdac7, Herc1, Herc2, Hivep2, Hmgb1, Hmgcs2, Hnrnpc, Huwe1, Ifngr1, Ift80, Ighm, Ikbkb, Ikbke, Ikzf3,
Il16, Il2rg, Il6st, Inpp5d, Insig1, Ip6k2, Iqgap1, Irag2, Isoc1, Itga4, Itga6, Itgam, Itm2b, Itpr1, Ivd, Jak1, Jmjd1c, Jup, Kcnf1, Kcnh2, Kdm4a, Kdm6b, Kdm7a, Kif21b, Klf13,
Klhl24, Klhl6, Kmt2a, Kmt2c, Kmt2d, Kremen1, Lamp2, Laptm5, Lat, Lbh, Lbr, Lck, Ldhb, Lgals1, Limd2, Lrrc42, Ly6c1, Ly75, Macf1, Macroh2a1, Madd, Mapk1, Mapk10, Marcks, Matk,
Mbnl1, Mbtd1, Mcl1, Mdh1, Mef2d, Mia2, Mical1, Miga1, Mknk2, Mpp1, Mprip, Mr1, mt-Atp6, mt-Co1, mt-Co2, mt-Co3, mt-Nd2, mt-Nd4, mt-Nd5, mt-Nd6, Mtch1, Mtss1, Mtus2, Mycbp2, Myo18a,
Nav2, Nckap1l, Ndrg3, Nfat5, Nfkb1, Ngfr, Nipbl, Nisch, Nnt, Nop53, Npc2, Npm1, Nr3c1, Nr3c2, Nsg2, Nub1, Oaz1, P3h4, Pabpc1, Paip2, Papss2, Parvg, Patj, Pbxip1, Pcbp2,
Pcyt1a, Pdcd4, Pdlim4, Pfdn5, Phc3, Phf2, Phlda1, Gpi1, Pigt, Pik3ip1, Pik3r1, Pkm, Plcb2, Plekha2, Plekha8, Plod2, Pou6f1, Ppp2r5a, Ppp2r5c, Ppp6r1, Prickle1, Prkcsh, Prpf8, Prrc2c, Psap,
Psma4, Psma6, Psmb8, Pten, Ptpn22, Ptpra, Rab3gap1, Rac2, Rack1, Rai1, Raly, Rapgef1, Rapgef3, Rapgef6, Rcsd1, Rev3l, Rhoh, Rinl, Rmnd5a, Rnaset2b, Rnf114, Rnf19a, Rnf213, Rpa1, Rpl10-ps3,
Rpl10a-ps1, Rpl11, Rpl15-ps3, Rpl17-ps8, Rpl19, Rpl23a-ps3, Rpl26, Rpl27-ps3, Rpl31-ps8, Rpl7a, Rpl8, Rpl9, Rplp0, Rps11, Rps14, Rps15a, Rps21, Rps24, Rps27, Rps3, Rps6kb1, Rps9, Rtn3, Samd9l, Sash3,
Satb1, Scd2, Scml4, Sdf4, Sdha, Selenop, Selplg, Sema4d, Sema5a, Serinc5, Sestd1, Setx, Sft2d2, Sh2d1a, Sh3bgrl2, Sipa1l1, Skap1, Slc15a2, Slc16a1, Slc1a5, Slc25a3, Slc25a5, Slc26a2, Slc28a2, Slc38a6,
Slc43a1, Slc43a2, Slc44a1, Slc44a2, Slfn2, Slfn9, Smarca2, Smarca4, Smarcd2, Smarce1, Smg1, Smg6, Smu1, Snrnp200, Snu13, Son, Spint2, Spn, Sppl2a, Sptbn1, Srebf1, Srebf2, Srgap2, Srpk2, Srrm2,
Srsf5, Ssbp2, Ssbp3, Ssh2, Stap1, Stmn1, Stx6, Stxbp2, Sufu, Supt5, Syne2, Tagln2, Taldo1, Tap2, Tapbp, Tapt1, Tbc1d14, Tecpr1, Themis, Thy1, Tle5, Tmbim6, Tmem229b, Tnpo1, Tnrc6b,
Tpt1-ps3, Trac, Tram1, Trbc1, Trbc2, Trbv2, Trim25, Trim28, Trip12, Trp53inp1, Trpc4ap, Trpv2, Trrap, Tspan2, Tspoap1, Ttc38, Tubb5, Tut4, Txnip, Tyms, Ubc, Ube2d3, Ube2h, Ubr4, Ubr5,
Uck2, Ucp2, Uqcrc1, Uqcrc2, Usp3, Usp5, Vcp, Vps13d, Wasf2, Wdr6, Wnk1, Wnt5b, Xrcc6, Zap70, Zbed4, Zdhhc8, Zfp704, Zfyve28, Zfp106, Zfp219, Znrf1

Gene list: Zmiz1 T lymphocyte read article GSE66147
Study: GSE66147
